Organism: Homo sapiens
Source: BioGRID ORCS
Library: CRISPRn phosphatase domain library (Vakoc, 2022) (CRISPRn, knockout, Cas9)
Format: Pool, negative selection
Genes scored: 217
Analysis: Log2 Fold Change (L2FC)
Hit criterion: Score.1 (Log2FC) < -1.25
Study: Polyanskaya SA (2022), PMID 35021089

Hits (13):
- PTPMT1 (protein tyrosine phosphatase mitochondrial 1): Log2FC -3.99
- TIMM50 (translocase of inner mitochondrial membrane 50): Log2FC -2.55
- PTPN11 (protein tyrosine phosphatase non-receptor type 11): Log2FC -2.33
- PPP4C (protein phosphatase 4 catalytic subunit): Log2FC -1.88
- SACM1L (SAC1 like phosphatidylinositide phosphatase): Log2FC -1.87
- SSU72 (SSU72 homolog, RNA polymerase II CTD phosphatase): Log2FC -1.58
- PPP1CB (protein phosphatase 1 catalytic subunit beta): Log2FC -1.47
- PNKP (polynucleotide kinase 3'-phosphatase): Log2FC -1.43
- CDC25A (cell division cycle 25A): Log2FC -1.41
- PPM1F (protein phosphatase, Mg2+/Mn2+ dependent 1F): Log2FC -1.41
- PTPN1 (protein tyrosine phosphatase non-receptor type 1): Log2FC -1.4
- RNGTT (RNA guanylyltransferase and 5'-phosphatase): Log2FC -1.35
- INPPL1 (inositol polyphosphate phosphatase like 1): Log2FC -1.32

Screen: Cell-essential genes in K-562
Cells: K-562 (Chronic Myeloid Leukemia Cell Line)
Setup: Timecourse, 10 Doublings
Phenotype: cell proliferation
